Set: BRD-K88510285_B675700.cdx_HT29_24.0_h_0.04_um
Species: Homo sapiens
Database: Harmonizome dataset LINCS L1000 CMAP Signatures of Differentially Expressed Genes for Small Molecules
Set type: small molecule perturbation
Association: gene-small molecule associations by differential expression of gene following small molecule perturbation
Measurement: gene expression by L1000 assay

Increased expression (192):
1060P11.3, A2M, ABCG1, ABHD4, ACKR3, ADAM9, ADM, AHCYL2, AQP8, ARHGAP44, ARID4B, ARMCX1, ASPN, ATF3, AZGP1, BEX4, BTG3, CA1, CA2, CA4, CADM1, CCL20, CD52, CD55, CD74,
CD86, CDKN1A, CEACAM7, CHIC2, CHORDC1, CHST11, CLCA4, CLDN8, CLEC2B, COL15A1, COL4A5, COL4A6, CPE, CPM, CREB3L2, CSRP2, CST6, CTSL, CXCL13, CYLD, CYTH1, CYTIP, DDIT3, DIPK1A, DNAJB1,
DNAJB2, DNAJB6, DNAJB9, DST, DUSP1, EIF2AK3, EIF5, EMC3, EMP1, ENTPD1, EPAS1, F2RL1, FASTKD5, FBN2, FGG, FN1, FOSL1, FOXO1, GAB2, GABARAPL1, GABPB1, GADD45A, GADD45B, GAL, GCG,
GEM, GNL3L, GPRC5A, GULP1, HBEGF, HBP1, HERPUD1, HEY1, HLA-DPA1, HLA-DQA1, HLA-E, HMOX1, HOMER3, HPSE, HSP90AB1, HSPA13, HSPA1A, HSPA5, HSPA6, HSPA9, HSPH1, IDS, IFI16, IFRD1, IGFBP5,
IL11, INHBA, IPO13, IRF9, ISG20, JAG1, JUN, KCNK1, KLHL24, KLK5, KRT6A, KRT6B, KRT81, LAMP3, LBH, LGALS8, LITAF, MAFF, MAGEA4, MAP1LC3B, MAP4K3, MIR22HG, MMP10, MS4A12, MSMB,
MSX1, MX1, MXI1, NCF2, NDRG1, NIBAN1, NPC1, NR4A3, NVL, NXF1, OLR1, OSER1, PEA15, PELI1, PLAUR, PLEKHO1, PLOD2, PMAIP1, PPP1R15A, PRG2, PTHLH, PTN, RAPGEF2, RB1CC1, RGCC,
RIOK3, RMC1, RNF19B, RRP12, RSAD2, SAT1, SCGB1D2, SCGB2A1, SCGB2A2, SCPEP1, SEC14L1, SEMA3C, SERPINB2, SFRP4, SFTPB, SLC2A3, SLC7A11, SMURF1, SNAI2, SOS1, SPAG9, SPARCL1, SPOCK1, SRGN, STAM,
STK17A, STX4, TCF4, TGFA, TIMP3, TRIB1, TSPYL2, TUBB2A, TUFT1, UBE2L6, UFD1, UPP1, VEGFA, YPEL5, ZEB1, ZNF394, ZNF395

Decreased expression (264):
AASDHPPT, ABCC3, ACAT1, ACSF2, ACSL5, ADD3, ADGRE5, ADH5, ADIRF, ADO, AGR2, AKAP7, AKR1C3, AKR7A2, ANAPC5, ANP32A, AP2B1, ARL6IP5, ASCC3, ASPM, AURKA, B3GNT1, BCKDHB, BDH1, BDH2,
BIRC5, BRD3, BUB1, C2CD5, C6orf62, CAMKK2, CARHSP1, CBR4, CCDC85B, CCDC92, CCNA2, CCNF, CD46, CDC25B, CDCA3, CDCA4, CDK1, CDKN2A, CDKN2C, CDKN3, CENPA, CENPF, CEP55, CHEK2, CHPT1,
CKAP2, COG2, CPS1, CRIP1, CRIP2, CST3, CTSC, CXCL12, CYB5A, CYBA, CYP3A5, DALRD3, DCK, DCXR, DDAH1, DDB2, DEFB1, DENND2D, DET1, DLGAP5, DNAJC12, DNPH1, DUSP6, ECHS1, EIF4B,
EIF5A, ELF3, ELOVL6, ENO1, ERAP2, ERBB2, ERI2, ERLIN1, ESD, ETFB, F12, FABP5, FAM111A, FAM216A, FBP1, FKBP10, FOLR1, GATA2, GATM, GCHFR, GMDS, GNB1, GPD1L, GPX2, GSE1,
GTF2H5, GTF3A, GTSE1, H1-0, H4C3, HADH, HLTF, HMGB1, HMGCS2, HMGN3, HOXC6, IARS2, ICA1, ICMT, ID1, ID2, IDH2, IFITM2, IGFBP2, IGFBP4, IMP3, IMPDH2, ITGB5, JADE2, JPT1,
KAZN, KIF20A, KIF2C, KRCC1, LAMC1, LGALS4, LIG1, LOXL1, LRBA, LSM4, LSM6, LY75, LYPLA1, LYZ, MAD2L1, MARCKS, MARCKSL1, MCAM, MELK, MGST2, MKI67, MPHOSPH9, MRPL23, MRPL24, MRPS16,
MRTFB, MSRB2, MTHFD1, MYO5C, NAA38, NAT1, NAV3, NEK2, NFIB, NIPSNAP1, NME1, NME3, NNT, NPM3, NPY, NR2F6, NREP, NRN1, NSL1, NUCKS1, NUDT1, NUP210, NUP37, P4HTM, PAFAH1B3,
PAN2, PARP2, PATZ1, PBK, PCLAF, PEBP1, PIK3C2B, PIK3R1, PIP4K2B, PLAAT3, PLK1, PMS1, POLE2, PON2, PPA2, PPP3CA, PRKACB, PRKCB, PRR7, PRSS2, PSMG1, PSPH, PTX3, PURA, PXMP2,
RARRES1, RHOBTB3, RMI1, RPL27A, RPL38, RPP25, RPS11, RRAGA, RWDD2B, S100A10, S100A11, S100A4, SCAND1, SCP2, SEPHS1, SEPTIN11, SHLD2, SKIC8, SKP2, SLC16A3, SLC1A1, SLC25A15, SLC27A2, SLC27A5, SLC35E2B,
SLC37A4, SLC4A4, SORD, SORL1, SOX4, STEAP1, STMN1, SUCLG2, SUV39H1, TACC3, TAF15, TBC1D16, TBC1D4, TCIM, TCN1, TESC, TFF1, TGFBR2, TM4SF4, TMEM168, TMEM47, TMPO, TNFAIP2, TOP2A, TP53,
TPX2, TRIM8, TRIOBP, TSEN2, TSPAN13, TSPAN4, TSPAN8, TST, TYMS, UBE2C, UBE2S, UGT2B28, VRK1, XPNPEP1
